Organism: Homo sapiens
Source: ChEA3 benchmark signatures
Content: genes that go up after a single transcription factor is knocked out, knocked down or overexpressed (GEO study)

Genes (296):
SERPINA3 SLC7A11 HCP5 SAT1 TET2 CMKLR2 WIPI1 WSB1 GDPD1 SAA2 TMEM9 HILPDA OSMR ZP3 CD55 H2BC5 LRP12 JUN TFPI ZNF512B FGF13 BEX2 SLPI TAGLN2 EGF
HLA-J PAM UBD GUCY1B1 DUSP2 KCNG2 HLA-DRB5 GCLM MLYCD RBL2 IL32 ZC3H12A TMEM214 MED24 HLA-F ST3GAL5 MAFB PAXIP1-DT CGN PAPSS2 GRB14 CCL2 IGFBP3 TFF3 GDI1
FCRLB VNN3P SPRR3 HLA-E KLHDC7B GOLGA2 TNFAIP3 IL17C UPK3B MARCKS TUFT1 TEX19 GK3 EGLN3 RNF183 TPM3P9 ASCL1 HMOX1 INHBA PFKFB3 THEMIS2 SAA4 PIM1 SALL2 ENO2
TRIB2 TUBA4A GYS1 HLA-DRA TMEM117 H2AC19 RIT1 BPGM IGFBP5 CAB39L SDR16C5 THBD CRABP2 ZNF616 EPHX1 RHOBTB1 LAMB3 PALM3 CXCL10 FHL1 AHSA1 KRTCAP3 RIN2 CKB SMYD3
DHX57 NOD2 DSPP ID4 SELENOM RUBCNL TNFAIP6 CCL3 CYP1A1 BPIFB1 HMCN1 NME4 LCN2 PDZK1IP1 ITGA5 RAD21L1 CTSD CALCR ZBP1 HLA-C CCL20 ELMO3 PEX11A KRT6A PTGS2
KYNU ST8SIA4 POR PRDX4 BAIAP2L1 CDH26 IFI44 ZNF702P AKR1D1 HHEX BTN3A2 TMTC2 HMGN2P46 RAD23A CXCL1 WIF1 SGK1 ATXN7L3B CHI3L2 P4HB BMPER TNFRSF21 PLIN3 HCG4 ADGRF4
OLFML3 ADAM2 CCDC144BP BPIFA1 MORN2 EMC6 C1S ALDH3A1 BDKRB2 BTN3A3 TUBB2A MX2 ORM1 RARRES2 CYP1B1 ANGPTL4 PNRC1 ITGB8 DNER WFDC21P OPN3 GANAB LRRC61 SPAG4 ARRDC3
ARL14 ME1 TMEM45A FOSL2 RAB24 TNFRSF11B PI3 TAGLN C1R MXI1 CFB TNFSF10 ZDHHC16 PSMB8 SLC31A2 SERPINA1 KLRC1 CPE ZNF267 NFIL3 ADM SYT1 PRSS2 EHF PDK4
TYRP1 FAM114A1 RABAC1 UGT1A6 H2BC21 ORM2 TRIM37 NOL3 ID1 GLRA3 LACTB MALL CASP7 GTPBP2 CRYZ EEF1A2 C3 ZNF117 ERO1A IKBKE CLIP4 CCDC196 UGT1A4 TM9SF4 BID
FKBP11 PLOD2 KRT6B GASK1B ASZ1 GFPT2 ZNF680 FOS HLA-DRB3 C2CD4A ZBED10P ANKRD35 CEBPB MAP3K8 GBA1LP NAMPT STX12 GSTZ1 PGR IFNGR1 SCCPDH LYN DEFB4A PLD1 OGFR
RHCG PIR SLC12A8 PGM1 GJA1 PIAS3 STEAP1 SLFN5 ZNF808 PLAT GALNT4 RAB9A HLA-G ODC1 SULF1 RASGRP1 PRTFDC1 ID2B VOPP1 HSH2D CXCL8 S100A9 GIMAP2 RAG2 DDIT4
GJB2 STYK1 HLA-B UBE2E2 HLA-DRB1 DENND5A PMAIP1 PLIN2 ANKRD36B TMEM37 ARMCX2 BIRC3 IL6 NLRC5 IGSF1 GEM UGT1A10 GBP3 TLE5 H2BC4 PTGR1

Experiment: TFAP2C KD HUMAN GSE15481 CREEDSID GENE 2970 UP
